Gene set: BRD-K40887525_-666_HT29_6.0_h_10.0_um
Species: Homo sapiens
Database: Harmonizome dataset LINCS L1000 CMAP Signatures of Differentially Expressed Genes for Small Molecules
Set type: small molecule perturbation
Association: gene-small molecule associations by differential expression of gene following small molecule perturbation
Measurement: gene expression by L1000 assay

Increased expression (31):
CXCL8, TSPAN8, ALDH1A1, PLEC, KRT19, TLE1, S100A11, AGR2, GMDS, 1060P11.3, STXBP6, TFF1, MAMLD1, SFN, TMT1A, GPATCH8, ALDH3A1, TNFAIP2, S100P, BST2, EIF1AY, GRAMD1B, SPINT2, TSPAN13, CST3,
CSTA, MRPS30, TCN1, RBM25, CTNNB1, AMFR

Decreased expression (60):
ACTG2, ADH1B, ADM, AMIGO2, ANGPTL2, AQP1, AQP3, ARL4C, ATP1B1, CAMSAP2, CD1E, CD200, CD58, CDC42EP3, COL3A1, COLEC12, CYP4B1, DIPK1A, DKK3, DPYD, FABP4, FHL1, FSD1, GJA1, GUCY1A1,
HEY1, HLA-DQB1, HNMT, HSD17B6, IFI16, JAG1, MAOA, MME, NIBAN1, NID1, PCLO, PDLIM3, PECAM1, PEG10, PLCB1, PTPRK, QKI, REEP1, RFTN1, RGCC, RGS5, RND3, RNF167, SH3BGRL, SNX7,
ST6GALNAC5, TCF4, TFAP2A, TFPI2, TMEM158, TMEM45A, TNFRSF21, TUSC3, VEGFA, VTCN1
